Set: P2RY10
Species: Homo sapiens
Database: Harmonizome dataset LINCS L1000 CMAP CRISPR Knockout Consensus Signatures
Description: P2Y receptor family member 10 (NCBI Entrez Gene Database, 27334)
Link: https://ncbi.nlm.nih.gov/gene/27334
Set type: gene perturbation
Association: gene-gene associations by differential expression of gene A following perturbation of gene B
Measurement: gene expression by L1000 assay

Increased expression (249):
FABP4, CDCA4, COL15A1, CXCL9, GREM1, CCL19, TLCD3A, IKZF1, CA2, ITGA6, CD40, CXCL13, CXCL12, POU2AF1, HMGA1, IARS2, XIC, PROM1, HOXC6, RUNX3, SFRP1, DEPTOR, TPD52, CRIP1, PLK1,
ANO1, MDFIC, SORL1, FKBP11, ALDH1A1, PTCH1, KRT81, TNC, SCGB2A2, POLR3G, JCHAIN, TFRC, HNRNPA1, TFF3, GPI, EIF5B, NPEPL1, KRT7, HOXB6, GZMK, GCNT3, SCGB2A1, PPIP5K2, LY75, ADAMDEC1,
SMYD2, CD27, PFKP, TNFAIP2, GOLGA8A, RASA4, OXA1L, NTS, DYNC1H1, TFAP2C, KMT2A, PDCD6IP, EFHD1, MMP12, MSH2, NHERF1, MZB1, LUC7L3, GMDS, ARNT2, POSTN, VAMP1, MKI67, POU5F1B, CCR7,
ATP5F1B, FBL, VPS13C, ENPP2, LSG1, SCUBE2, NRN1, HOXB7, ADIPOQ, SEPTIN11, HAT1, PTGER3, HPRT1, BID, PNISR, ADAM28, FKBP4, CD79A, SLAMF7, DDX3X, NKTR, INHBB, PLIN1, PNN, ARFGEF1,
HSPH1, CXCL5, CXCL1, POU5F1P3, FGF13, DNAJB6, ECT2, TFF1, TNFRSF17, CCP110, ACKR1, CALML5, UGP2, ZC3H13, UFM1, ITIH5, SLC25A5, PLAU, PPIF, GSTP1, EIF6, MDN1, NUCLEOLIN, DMXL2, ALDH2,
SLC7A1, GALNT12, E2F2, PKP4, PCK1, ECPAS, BIRC3, EIF4B, CAV2, IRS2, PLS1, LCK, TOX3, PITPNC1, PDHA1, GNPTAB, ATP2A3, SERPINB9, SCGB1D2, ZMYM2, SLC31A2, PSPC1, NPIPA1, CIAO3, SFRP4,
RSRP1, NQO1, COL11A1, HSPG2, ITPR3, LSM8, SNRNP70, TERF1, CCNF, METTL3, ACO2, ALDH18A1, LTBP2, TXN, CMAHP, MYO1D, NLRP2, TCP1, FA2H, PAX5, NR1H3, ABCC5, KLK11, DNMT3B, MCM2,
PALLD, ZFP36L2, ACAA1, IRS1, WNT5A, ATP5MC3, MMP3, APOD, EIF3K, CST1, PIM2, CXCL14, VCP, LHFPL6, AHNAK, IL15, SLC25A46, SHTN1, DNA2, ZNF750, COL7A1, PBK, ME2, DUSP2, DICER1,
CYP26B1, HSD11B1, EZR, MYCN, AGR2, KCNJ15, MICU2, PMM2, GRWD1, MYBL1, RHOA, PIEZO1, GAL, IFRD2, SRSF1, PTPRZ1, SKIC8, TBC1D8, GZMB, UCHL1, CHGA, SLTM, DGLUCY, PKD1P1, RBM3,
ESRP1, DOCK9, BTAF1, PEBP1, FBN1, OSBPL3, IDO1, DIP2C, HNRNPM, PILRB, ESD, FASTKD1, ELAPOR1, BOP1, GJA1, KIF23, HLA-DPA1, DDHD2, FXR1, BICD2, DACT1, TCOF1, FOXG1, BICC1

Decreased expression (250):
GNAS, RPS4Y1, IFI44L, IFI6, ALOX5AP, S100A8, CD9, ISG15, NUSAP1, CX3CR1, HERC5, PNMA2, IFI44, RNASE1, MAOA, TBX2, PLAT, IFI27, IFIT1, BCHE, FOLR1, PCNA, IFITM3, REEP1, PTN,
DACH1, VSIG4, LRRC17, ARHGDIB, RNASE6, TMEM45A, ITGAM, PTPRO, SLPI, CAMK1, LY6E, CASP10, RSAD2, AQP3, S100A9, EIF1AY, LY86, AGT, PCP4, SAMSN1, MX1, TMSB15A, GPM6A, CYBB, FAM107A,
SERPINB2, IGFBP1, MS4A4A, GATA6, RCBTB2, HERC6, APOB, GUCY1A1, OAS1, BCAT2, RB1, ENC1, MMP7, APOA1, NRIP3, KDM5D, MXRA7, COLEC12, LCN2, FRS2, HBB, ALOX5, SCRG1, TYROBP, MEIS1,
ALDH3A2, FGG, ZFP36L1, LGALS13, PRUNE2, PCLAF, IFITM2, HOPX, CLEC7A, AHSG, CST3, MSLN, GUCY1B1, TSPAN12, MS4A6A, CDH2, LDOC1, LGMN, NAMPT, LIMCH1, LAPTM5, BST2, TYMS, FPR1, RUBCNL,
IRF9, CHI3L2, TMEM158, CMTM6, HMOX1, UBE2E1, CREM, COG2, S100A4, LGALS1, SLN, IFIT3, IFI35, WLS, TMOD1, CLIC1, CFB, IFI16, RGS5, ABHD6, CFI, IRF7, P4HA1, CTBS, ADGRF5,
TADA3, XAF1, LAT2, PRNP, RGS2, CLU, EXT1, MB, PEG3, LGALS3BP, TNFSF13, CXADR, TLR4, CES1, ARMCX6, CDH6, EFNB2, LPAR6, CD300A, CLEC5A, PPP1R9A, F13A1, APOA2, AAMDC, MX2,
HPCAL1, CKM, ABAT, ZNF652, MANSC1, LYPD1, GASK1B, EEF1A2, CPM, SFN, IFIT5, DENND2B, TNNT1, TBL1X, NKX3-1, NES, FN1, CHKB, OAS2, QPRT, PLCB1, ALDH1A2, SLC2A3, PDE8B, CD14,
FXYD1, IL13RA2, GPR65, RGS4, F3, ADORA3, GNG10, KCTD12, TNNC1, STK38L, PPP1R3C, SCARB2, PRR7, RAMP1, MAGT1, FBXO34, H2BC12, BGN, TDRD7, FOSL2, WT1, FRMD4B, OTULINL, ITGB2, PTTG1,
ARG2, AIF1, DEGS1, TIMP1, TNFSF10, CDKN2C, NRGN, LMO3, ENPEP, FLRT3, TRIB1, CTH, KRT19, GFAP, CIAO2B, ADI1, PELI2, HLA-B, PODXL, H2AC6, DPM3, PTPRA, FCN3, PPIE, LAMP5,
OAS3, CD99, BABAM2, ACOT9, ELOB, JAG1, TCEAL1, ZBTB38, ARHGAP29, S100A7, GPX3, COLGALT2, EMP3, CD84, DENND1B, KLF5, HPN, TAF7, GUSBP3, NPM3, C1QA, AMIGO2, ZNF91, SYT11, ZNF331
